Organism: Homo sapiens
Source: Enrichr library LINCS L1000 Chem Pert
Set type: genes differentially expressed after treatment with a drug or compound
Resource: https://clue.io/

Up-regulated or higher (38):
- CCL2 (C-C motif chemokine ligand 2)
- TACSTD2 (tumor associated calcium signal transducer 2)
- DAB2 (DAB adaptor protein 2)
- S100P (S100 calcium binding protein P)
- BASP1 (brain abundant membrane attached signal protein 1)
- TPM2 (tropomyosin 2)
- NNMT (nicotinamide N-methyltransferase)
- SLPI (secretory leukocyte peptidase inhibitor)
- ZNF91 (zinc finger protein 91)
- KRT18 (keratin 18)
- S100A9 (S100 calcium binding protein A9)
- SORBS2 (sorbin and SH3 domain containing 2)
- NANS (N-acetylneuraminate synthase)
- RRBP1 (ribosome binding protein 1)
- SELENBP1 (selenium binding protein 1)
- NQO1 (NAD(P)H quinone dehydrogenase 1)
- SEL1L3 (SEL1L family member 3)
- AFF1 (ALF transcription elongation factor 1)
- BZW2 (basic leucine zipper and W2 domains 2)
- FASN (fatty acid synthase)
- MSMO1 (methylsterol monooxygenase 1)
- ARFIP2 (ARF interacting protein 2)
- KDELR3 (KDEL endoplasmic reticulum protein retention receptor 3)
- PDZK1IP1 (PDZK1 interacting protein 1)
- CREB3L2 (cAMP responsive element binding protein 3 like 2)
- HMGCS1 (3-hydroxy-3-methylglutaryl-CoA synthase 1)
- HBB (hemoglobin subunit beta)
- TGFBR2 (transforming growth factor beta receptor 2)
- DUSP3 (dual specificity phosphatase 3)
- SLC1A1 (solute carrier family 1 member 1)
- SEC22B (SEC22 homolog B, vesicle trafficking protein)
- TGFBI (transforming growth factor beta induced)
- FUCA1 (alpha-L-fucosidase 1)
- RARRES1 (retinoic acid receptor responder 1)
- PYCR1 (pyrroline-5-carboxylate reductase 1)
- ME1 (malic enzyme 1)
- SRGN (serglycin)
- ATP2B1 (ATPase plasma membrane Ca2+ transporting 1)

Down-regulated or lower (71):
SENP6, CDC42, TREM1, CDC42BPA, LSM6, DCN, CHEK2, ABCA8, SERPINB2, BCL2A1, TTK, PRAME, POSTN, FABP5, PPIC, CDK1, CLEC2B, TOP2A, SFRP4, IL13RA2, NID1, CXCL14, EPHA3, DLGAP5, AEBP1,
CCNA2, COL3A1, FEZ1, HPGD, GNB1, BIRC5, TUBB2A, TUBB2B, H4C3, DACT1, EIF5, CCND2, MARCKS, MRPS16, KIF20A, CCNB2, SMC4, COCH, DMD, IFI6, SCGB2A1, SPRY2, CCL5, RBBP8, PSRC1,
NUP62, KIF14, RAD51, PBX3, ARL4C, GCH1, NTAN1, BCHE, BUB1, RAD21, CCDC86, MMP10, EZH2, AURKB, HEY1, SRSF6, ASPN, S100A2, INAVA, CCN3, YWHAE

Set: LJP009 HCC515 24H-XMD-1499-10
